CCDC107
Homo sapiens, CM4AI KOLF21J CRISPRi Gene Perturbation Atlas, Harmonizome

Up-regulated genes (213):
NIPAL4, ESRP1, DOK2, CDHR5, P2RX7, CYSLTR1, COL19A1, DUSP29, ZNF728, PCDHGA9, ST6GALNAC2, SIRPB1, C11orf97, ASB4, EIF4EBP1, THBD, LCN12, TCN1, HMGN3, PF4V1, MEFV, GARIN6, EOMES, TM7SF3, AQP1,
TSGA13, NKX6-3, ZNF467, ART1, FGF10, TMEM187, SPATA31G1, VWA5B2, PGAM4, BTNL8, KNG1, MNX1, SPMIP3, LGALS2, NACA2, CA10, XCL1, OR52E6, SLC22A9, CD3E, LRIT3, S100A12, WFDC13, SSTR5, CSMD2,
FAM151A, LY96, BIN2, TRIM17, KLK3, MTIF2, GIPC3, CARF, HCRT, OTOL1, SIGLEC5, CEBPA, ZFAND1, PRDM6, ZNF503, MEIS1, BPIFB4, TSSK1B, PGM5, EDN2, NAA11, SH2D1A, SMPD3, STAC2, ZNF142,
SMIM5, ASCL3, NEUROD4, RNF26, ATP13A5, SPDYE8, MOBP, ARL13A, GADD45A, C1orf141, ALOX15, MXRA7, LHX3, DYNAP, MYL4, VN1R2, CATSPERZ, LCN15, FGL2, SRD5A3, SLCO1C1, CD14, COL14A1, RAP1GAP2, ZNF316,
HTR3B, RPL10, PPP1R14D, FGF23, SRGN, C15orf62, C1orf94, PGBDF, RNF141, ABCC12, LZTFL1, GNRH2, LDB3, SLC9A4, FOXS1, RMI1, HTATSF1, GAS2L2, SLITRK2, CSNK2A2IP, AMER3, LHX2, DCAF4L1, DMRT3, CRYBB3,
B4GALNT2, IL1B, HUS1B, MYOM3, PTTG2, NPC1L1, SPINK14, P2RY12, CR1L, MAGEA12, TINAG, PLAA, LOC124901449, ATF7, C10orf67, CTSL, LENEP, MBOAT7, PSAT1, CSF1R, UGT2B11, DRC11L, KRT80, PTPRD, LRRC31,
SLC46A3, DHX58, PER1, CGB7, GPR84, MYOM2, DHH, NEUROG1, NLRP10, ROPN1B, LIMK2, ARAP3, STAM2, CIMIP6, CYP2E1, OR10A3, EPCAM, ZC3H13, PHLPP1, VSIR, GYS2, ASTL, OR1D2, ARHGAP36, RGS13,
RBL1, MUC5B, CSTF3, RNF17, DAB2IP, IRX6, SPATS1, DIPK1C, TMEM121, LTB4R2, GYPB, LAMB4, H2BC3, NTN3, OR9H1, RGS21, KLHL41, TRPM5, MYMK, RBP4, CHRNA7, KLHL13, IRX3, SPINK1, CCL5,
PKDREJ, SAMD7, PNMA6F, SPAG1, SIX4, HCRTR1, PLEKHD1, PIH1D2, NDUFC1, RNF112, SLC17A8, CTXN2, MS4A6A
